Organism: Homo sapiens
Source: Harmonizome dataset LINCS L1000 CMAP Signatures of Differentially Expressed Genes for Small Molecules
Set type: small molecule perturbation
Association: gene-small molecule associations by differential expression of gene following small molecule perturbation
Measurement: gene expression by L1000 assay

Increased expression (88):
SULF1, ADAMTS1, CD24, GULP1, CLDN3, NFIL3, 1060P11.3, FOS, ZFP36, OLFM4, IL6, SERPINA3, PPP1R15A, IER2, PLAT, TUFT1, MYC, GADD45B, PITX1, EPHA2, NR4A2, HBEGF, IFT57, TLR4, KLF10,
GPRC5A, GPX3, NAMPT, KLF6, ALDH1A3, ACTC1, RUBCNL, CITED2, S100A8, EGR2, SOX9, ATF3, SCUBE2, ICAM1, CCL4, EFNB2, INHBA, BHLHE40, RGS4, POSTN, JUNB, EGR1, SCD5, DDIT3, MCL1,
NR4A3, REEP5, FXYD3, FOSL1, ID2, IER3, MAFF, GEM, ADM, MAPKAPK5, EGR3, KRT19, SERPINE1, LIF, JUN, CLDN4, DUSP2, RRP8, KLF2, CXCL14, HES1, HCAR3, NR4A1, ANXA3, SAT1,
FOSB, ETS2, EMP1, DUSP5, DUSP1, PYCARD, COL11A1, CCN1, FOSL2, RND3, TNFRSF12A, BTG2, IRF1

Decreased expression (47):
ATMIN, C2CD2, C6orf62, CANT1, CCNF, COL7A1, CPB1, CRIP1, DHRS2, DMD, DND1, ELP1, FAM13A, FASTKD5, GNG11, HOPX, HPGD, HSPA1A, HSPA2, HSPA8, IGKV1-5, IGKV4-1, KHDC4, KYNU, LAPTM4B,
LONP2, LUC7L3, MAP3K5, MAT2A, OGT, OLFM1, RORA, RPL27A, RPL38, RPS11, RSRP1, RUNX3, SKP2, SLC27A2, SORL1, SYNE3, TARDBP, TCP1, TDO2, TRAK2, TTC3, ZC3HAV1

Gene list: BRD-K15716662_-666_HEPG2_6.0_h_10.0_um
